Organism: Mus musculus
Source: Enrichr library RNAseq Automatic GEO Signatures Mouse
Set type: genes differentially expressed between conditions of a GEO RNA-seq study

Up-regulated or higher (250):
Slc45a4, Auts2, Cecr2, Eef1b2, Lrrk2, Suclg2, Pde3b, Atp7b, Slit3, Nup210, Dhcr7, Rpl36a, Terf1, Bcat2, Nphp3, Dnm1, Dgkd, Capn5, Wnk2, Adgrb2, Kcnj3, Slc16a1, Snph, Myb, Mpp3,
Sema4d, Rpl28-ps1, Llgl1, Sfrp1, Sgip1, Iqgap2, Focad, Pdk1, Adgrl1, Mif, Pla2g12a, Rpl7, Fgf5, Foxd3, Foxi3, Adam23, Neil3, Mapk13, Rims3, Naca, Pfkl, Rps23, Scd1, Prpf40b, Sptb,
Hrh3, Smo, Sox12, Sox2, Bst2, Acsl4, Larp7, Snhg11, Nadk2, Chd9, Asap2, Sptbn2, Vstm2l, Lrrn1, Slc39a8, Deptor, Cacng7, Camkv, Ttf2, Slain1, Gnao1, Gm38393, Hif3a, Tubb4a, Map3k4,
Dusp7, Usp44, Rps23rg1, Gm13237, Gldc, Erdr1x, Mvd, Kbtbd11, Hecw2, Pfkm, Sox3, Abca2, Tmco6, Gm14648, Fgd1, Spock2, Rab11fip4, Plekha1, Jph3, Cdca7, Rad50, Myrf, Mkrn1, Myh14, Kif21a,
Vps8, Usp28, Gpr162, Trim24, Sinhcaf, Hmgb2, Shisa7, Sall1, Dnmt3b, Mapk4, Glt1d1, Slc68a1, Celsr2, Kcnh2, Mlxipl, Macf1, Slc7a3, Zfp521, Klf15, Rpl31, Insr, Gcat, Aff3, Eras, Adgrb1,
Irs4, Carm1, R3hdm1, Nopchap1, Gstt1, Crmp1, Rps3a2, Jph1, Rbpms2, Pipox, Zfp318, Clybl, Myo5a, Bard1, Rgs9bp, Syce2, Rps4x, Nme4, Sesn3, Mdc1, Msh6, Snrpn, Wasf3, Slc48a1, Plekha5,
Nlgn2, Epb41, Hook1, Rabl6, Eef1a1, Ncan, Skida1, Msh2, Pls3, Slc20a2, Phc1, Lrrc8b, Kcnb1, Snta1, Ybx2, Crocc, Dtnb, Pim2, Pdzd4, Ankrd27, Ank3, Arl3, Coasy, Slc1a3, Spon1,
Fzd5, Nrxn2, Zic2, Slc35f2, Pink1, Zcchc3, Sptbn4, Pianp, Usb1, Fkbp5, Rap1gds1, Mgat3, Ucp2, Raver2, Pde9a, Msi1, Satb1, Chd7, Gpt2, Pycr1, Nr6a1, Hmgn5, Mapk8ip2, Magel2, Plcg2,
Otx2, Tjp3, Rps6ka2, Klhl36, Lss, Sirpa, Lrp4, Ntrk2, Ogfrl1, Cbs, Srpk2, Syt9, Frmd5, Enpp2, Thsd7a, Rimklb, Scn8a, Mcm3, Akap19, Arhgap32, Pold2, Itpk1, Steap3, Marchf9, Castor2,
Pgk1, Rims2, H2ac23, Utp14a, Slc27a2, Enpp3, Zfp608, Pask, Plxnb2, Adarb2, Tyro3, Rab25, Mettl27, Rxra, Cxcl12, Syne2, Prr36, Abcc4, Grb10, Als2cl, Calcr, Zic5, Dclk2, Hpn, Fads2

Down-regulated or lower (250):
2410002F23Rik AA986860 Abcb1b Acap3 Acbd3 Acta1 Acta2 Actn1 Adam19 Ahctf1 Aida Akt1s1 Amot Ankrd13c Anxa2 Anxa5 Anxa6 Apln Arf2 Arid3a Arl4d Arl8a Arpc5 Atf3 Atp11a
Axin2 Basp1 BC034090 Bcor Bdh1 Bmp1 Bmp2 Bmp4 Calr Capn2 Cast Cd248 Cdh2 Cdipt Cdkn1a Cdkn1c Cdkn2a Cdx2 Cemip Chst12 Chst2 Chst7 Cited1 Clic1 Cltb
Cmtm7 Cntfr Col12a1 Col5a1 Cpeb2 Creb3 Creb3l1 Crim1 Cryab Csrp1 Ctsd Cx3cl1 Cyp26a1 D430041D05Rik Dennd2a Disp1 Dlc1 Dll3 Dusp14 Dusp4 Dusp8 Dusp9 Eaf1 Edem3 Edn1
Efna3 Efnb1 Ehd1 Elf1 Elf3 Enah Epha4 Esrp2 Evx1 F11r F3 Fam110d Fgf3 Fkbp10 Flnc Flt1 Fndc3b Fosl2 Frzb Fscn1 Fzd10 Gadd45g Gas1 Gata6 Gbp3
Glul Gpc3 Gpx1 Gsn Hbegf Hmga2 Hs3st3b1 Hsd17b7 Hspa1b Hyal1 Ier5 Igfbp4 Igsf9 Il15ra Il6st Ildr2 Inka2 Isg20 Itga5 Itpkb Itpripl2 Jup Kcnc1 Elk3 Kctd10
Klhl6 Krt18 Krt19 Krt8 Lamc2 Lef1 Lgals3 Lhx1 Limch1 Limk2 Lmna Lmo1 Lmod1 Lxn Map6 Mapkapk2 Marcksl1 Mdm2 Mesp1 Mex3b Midn Mixl1 Mras Msgn1 Msx1
Msx2 Ndufs2 Ngfr Nin Nkx1-2 Nog Nrp2 Nxph4 Oat Id3 Orai1 Oxct2a Padi2 Palld Pcdh18 Pcdh7 Pdgfa Pea15a Peg10 Perp Phlda1 Phlda2 Phlda3 Plaur Plk2
Plxna2 Pmm2 Ppp1r10 Ppp1r13l Ppp1r15a Ppp1r18 Prdm6 Prss23 Psd Psmb10 Ptgs1 Ptgs2 Rab11fip5 Rassf1 Rftn1 Rhoj Rin3 Ripk3 Rnpep Rspo3 Rusc2 S100a10 S100a11 Cabp1 Scube3
Serpinh1 Setd1b Sh3pxd2a Shisa4 Shisa5 Shtn1 Six2 Slc16a10 Slc4a2 Slc9a1 Slco5a1 Snai1 Sparc Sprr2a1 St14 Stmn4 Susd4 Synpo2l Tacstd2 Tagln2 Tapbp Tbx3 Tchh Tgfb1 Tgfb2
Thbs1 Timp3 Tmco1 Tmsb4x Tnc Tnfrsf12a Tnrc18 Tor1aip1 Tor1aip2 Tor3a Tsc22d1 Ttc28 Unc5b Vax1 Vgll3 Wnt10a Wnt3 Wnt4 Wnt5a Wnt6 Zc3hav1 Zfp36l1 Zfp503 Zfp703 Zfpm1

Set: Evx1As Evx1 Knockouts Crispr GSE70419 2
Study: GSE70419
